Gene list: CRCGN015_MCF10A.WT.HP_24H:E13
Species: Homo sapiens
Database: Harmonizome dataset Carcinogenome Chemical Perturbation Carcinogenicity Signatures
Description: bisphenol-a 99.96 um perturbation at 24 h in MCF10A.WT.HP (Carcinogenome)
Set type: small molecule perturbation
Association: gene-small molecule perturbation associations by differential expression of gene following small molecule perturbation
Measurement: gene expression by L1000 assay

Increased expression (589):
POLD4 MTHFD2 IL1B SERPINE1 CTSL GFPT1 DDX10 CCDC92 PYCR1 GLRX P4HA2 LRP10 PRAF2 CARS1 SLC7A11 TWF2 AGR2 MLLT11 GRB10 STXBP1 AARS1 DNAJB2 LOXL1 PSAT1 CHIC2
SLC1A4 HMOX1 ANO10 GARS1 G0S2 VAT1 STX1A PHGDH TRIB1 DNAJC1 TRIB3 ARHGEF2 YARS1 TXNRD1 PCK2 EIF4EBP1 RELB SYNGAP1 CHAC1 RAB31 RABAC1 SOX4 IER3 TCTN1 GNAI2
CCNA1 NRIP1 RAP1GAP ASNS ATF4 PTGS2 NUCB2 GFOD1 FHL2 TGFBI PLAUR FAM114A1 ABCG1 DUSP4 CASK MAP4K4 SLC3A2 MAGED2 LIF GOLGA3 UGDH P3H1 LARP6 EDEM1 PPARG
NR3C1 STC2 STUB1 POPDC3 VSIG2 SQSTM1 SLC67A1 ITGB5 HBEGF WIF1 CALU SKIC2 HMGA2 RABGEF1 DRAP1 RCN1 ERCC1 LOC128125814 SARAF VEGFC LPGAT1 CEBPG ATP2B1 GMPPA XPOT
TNFRSF12A ST6GALNAC2 TMEM59 GRN SLC1A5 MID1IP1 FOXO4 ECH1 RAC2 WIPI1 SARS1 DUSP6 PDGFA TES SHMT2 SCCPDH NBAS MLPH COPB1 GABARAP FOS JARID2 RHOF SIL1 ACTC1
TARS1 TRIOBP IL1A GALE FPGS KDELR3 CNPY3 CDCP1 GTPBP2 DNAJC12 INPPL1 KCTD5 TCIM RRAS FYN YIPF2 S100P ARMCX3 LTBR HDLBP MAGED1 DNASE2 MMP1 RNF103 P4HTM
TBCB BCL10 SYNE3 IL1RAPL1 SNAPC2 TM9SF3 GFPT2 PRSS3 MAFG MARS1 SLC50A1 TRIM8 TTC17 TRAPPC12 ATP9A ETFB MAP1B UBE2L6 SQOR GDI1 PDIA5 INSL4 USP9X STXBP2 ITGAV
BLVRB HMGCL SEC31A STX4 ZBTB20 HAX1 AVPI1 PHF21A MVP GOLPH3L LAMC2 NPAS2 CCPG1 TGFB1I1 KIFC3 DNAJB9 CALCOCO2 KCNK1 PLEK2 HERPUD1 CAP1 CAMTA2 MAP1LC3B WARS1 LOC128031832
DSE PJA1 NPY5R ARCN1 SSR4 PNKP NMNAT2 DNASE1L1 HAS2 BHLHE40 IFT88 FNDC4 GORASP2 PYGB ATP6AP1 STX8 USP11 SEC22B FKBP14 YIF1A F7 RETREG3 DHRS7 EGR3 ZRSR2
TSPAN31 PGLS RTN4 PLEC LOC114841035 BDNF TALDO1 TSG101 MED8 EIF4G3 MST1R LGMN ATXN2 EGR1 SPG11 DYNLT3 RAB11FIP5 LOC124907782 LRRFIP1 NCK2 ADAMTS1 ITPRID2 TSC22D1 IGFBP1 NIT1
ATF6 ITGA5 DECR1 LAMB3 GARRE1 USO1 C2CD2 INPP4B FURIN CEMIP2 ICAM3 PGPEP1 SERPINB8 BLVRA SEC16A CSNK1E LIPG STUM TPM2 RAB13 CLTC NTM ARF4 TFF1 BDKRB2
CD55 SFXN3 MNT CAVIN3 TPCN1 CKAP4 ZFAND3 KDM4A CDK8 SLC2A10 STX5 TSPAN5 GABARAPL1 CD151 ZNF365 LTBP1 PAPPA WDTC1 TPBG PLAU ZCCHC24 TMED9 NECTIN2 PORCN PROS1
AVEN MARCHF3 ABHD4 POMT2 NAGK FSTL1 OCEL1 GNG5 MPST JADE1 NNMT ALDH2 SLC27A3 CHPF2 STC1 ENOX1 IGF2BP2 H1-0 GOLGB1 CSGALNACT2 QPCT FUT8 IFT20 TTC28 INHBE
TRAK2 GATA3 CLIC4 NRDC SHC1 TERF2IP TNFRSF1A SMARCAL1 HDAC4 ECM1 IBTK SEL1L3 MYDGF CRAT HGSNAT SH3BGRL3 FAH PPP2R5B PRRG1 MKNK2 COG5 IL11 FAM50A S100A11 HIVEP2
IFI35 TM9SF2 LOC102724560 MICAL1 LONP2 JTB CDA CXCL8 BSDC1 ANXA5 ABCC5 TBC1D19 NDEL1 MSRA CLOCK CANT1 ATOSB RFXANK KLC1 FKBP11 PCBP4 NAV3 MGLL LEPROTL1 CCS
PHF20L1 LTBP3 EVA1B DIXDC1 YIPF3 WBP1L MKRN1 STT3A TTC3 TCN1 GLB1 NTS STYXL1 PIGV TSPAN13 FN1 GID4 DCBLD2 SERPINB1 CST1 RETREG2 COPG1 TMEM184B INHBA CHST11
SEC24A AMIGO2 MYH9 ORMDL2 ST3GAL1 FLNB GRIA2 ZPR1 LOC127933115 ITCH LPXN NARS1 BBC3 HBA1 LGALS1 IGBP1 GSTO1 RBCK1 THBD KLHDC4 NPPA CTBS TAGLN GSDME LOC124908558
RTN3 MBD5 R3HDM4 TPM4 ZYX KLHL27 CIB1 VLDLR ZNF428 GCLM PSD3 CUX1 CACFD1 BEST1 SMAD2 SLC35A1 ULBP2 PLK3 ERP29 MAP4 PROCR SEC61A1 HSD11B1 EPHB2 LIN37
TOM1 HOMER1 FAM222B TUFT1 RAB32 TSTD1 ARFIP2 ELL2 MAFF SLC16A4 PHKA1 IL6 CST2 NPY1R GAA BRAF KLHDC10 APH1B ASAP2 ZMPSTE24 CCL22 RAB3GAP1 KIF13B EIF1 TM6SF1
WDR13 FKBP10 TXNDC5 MPV17L-BMERB1 DGKD EPHA2 WSB2 TMEM47 ALDH3B1 SGPL1 ACVR1 TFG GSTZ1 NCOA1 CYP24A1 TXNDC15 ELOVL1 CAPNS1 TCP11L1 SEC62 ORAI3 ST6GALNAC4 MYO6 SPTAN1 CRISPLD2
PURA ATG9A NT5E EEIG1 PLOD3 COMMD3 MRC2 TGIF1 MACF1 SERPINB6 IRS2 HMBOX1 WWC3 UGGT2 NDE1 RNF220 CDPF1 VPS11 GPR137B PINK1 SIRT2 RAB4B SCRN1 INO80B FXYD5
CD82 HECTD4 CUL7 IGFBP4 ARPC1B KLRC1 SETBP1 TM2D1 DBN1 INPP1 RAP1GDS1 MARK4 AP2B1 SERINC3 UBA52 MBNL2 CDK19 FDX1 CALCOCO1 YPEL5 APOD GLG1 PTX3 IGF2R PALLD
DHRS4 SLC39A6 POMGNT1 PLP2 ASCC1 CTTN RNF187 ABI2 CEBPB UNC5B NT5M RAB5B STAMBP ALX1 ELAVL3 ZCCHC8 SLC7A1 UAP1 LPP PTGES FAM131A QSOX1 CTF1 TMEM87A KAZALD1
XYLT2 ACY1 ST3GAL5 COLGALT2 NME3 B4GALT4 LIN7A EREG HYI SLC22A3 CXCL5 SPRY4 RHOC IL4R

Decreased expression (1000):
CCNB2 CDC45 STMN1 MCM3 DCK C1QBP PLK1 PCNA POLE2 KIF20A UBE2C BIRC5 PSRC1 TOP2A SLC5A6 CDK1 CCNA2 HADH MYBL2 MAD2L1 SRSF2 CCNB1 CDC20 ERCC6L MCM4
NUSAP1 KIF11 MCM10 DTL EZH2 POLA2 ADRB2 FEN1 CENPM RAD51AP1 YARS2 PRR15L SNRPE RFC3 BID SUV39H1 OIP5 MCM7 GINS3 FOXM1 ASF1B CDK4 LSM5 CHAF1A MSH2
GINS1 GINS2 TROAP NCAPD2 MCMBP DNM1L PALB2 PARPBP NUP93 CYCS ASPM DSCC1 SESN1 ZWINT CDCA8 NUP85 CDC6 YKT6 SMNDC1 RFC2 CDCA3 NCAPG2 PSMA2 DHX35 TIMM8A
TIMELESS EXO1 GTF2A2 NASP PLSCR1 BRCA1 RPIA PDSS1 PRC1 MCM5 NAT10 DHFR ZDHHC6 CCNC NEMP1 FKBP5 FANCI DDX11 TK1 BUB1B CDK2 AURKB DNMT1 KIF4A PARP2
SNRPA SMC4 CHAF1B PARP1 CISD1 NEK2 MTERF3 KIF15 ITGAE BORA KIF18B AUNIP CDC25A HMGB2 POLK FBXO5 SRSF3 FIRRM PRRG4 WDR77 MRPS17 PMM2 LMNB1 AURKA ARHGAP11A
CD320 ORC6 DUT PAXIP1 HJURP POLR1A UNG NUP160 FASTKD3 UXT TMPO TRIP13 NUDT15 PRCC PCLAF IARS2 PAK1IP1 CEP192 KIF14 UCHL5 CASP8AP2 RACGAP1 DLGAP5 RRM2 NUP107
SRSF7 RESF1 DSN1 TAF5 MCM6 NCAPH MRPL11 GTPBP8 CSTF2 WDHD1 TRAIP CENPX ESRP2 IPO8 RRS1 BCS1L MRPL39 CKS1B TPX2 NOL8 CENPA SLBP ISOC1 SPC25 THUMPD2
VRK1 PLEKHJ1 LBR METTL17 CDT1 FXN PYDC1 ENOPH1 TTK RFC4 RBL1 LSM3 NOL11 NEIL3 PRP4K PRPF4 KANSL2 LOC128966601 POLD1 PLK4 PIMREG GEMIN2 KIF23 SLC25A10 XRCC6
COQ3 HSPE1 CENPU DNTTIP2 OXCT1 MAB21L2 MTA2 MRS2 GTF3C4 RAD51 SINHCAF KIF22 DARS2 ATAD2 DONSON POLE3 LRRC40 RAD54L NCAPD3 CENPI FHL5 TFDP1 NDC80 SDHAF3 H2AX
NELFCD ATP5PF TUBGCP5 HMGCR LRIG1 E2F1 SNRPA1 NUP54 CCNL1 ZNF669 TMEM106C KNTC1 CENPN ECD HAUS7 ZFP2 TMSB10 FGFR3 RUNDC3B GMNN HELLS ATAD5 MED21 TTI1 MYO19
CDKN2AIP NDUFAF7 GTSE1 NUP42 TRIM22 NSDHL DDX23 MPHOSPH6 SPAG5 MED28 CCDC86 PCIF1 POLE TRA2B TYW1 PSMC3IP UMPS SHCBP1 ATG5 NOP16 MRTO4 NUBP2 RRM1 SIVA1 ZMYM1
MSH6 ABT1 BPHL NDUFS3 RTL10 PAXBP1 RPUSD2 NLRP2B POLD2 OSGEP USP39 COX16 IDH3B ZNF551 ZNF559-ZNF177 E2F8 PYCR3 CENPF CDC25C NUP155 ILF2 CBX3 POLA1 GNPDA1 SETD6
IPO4 PTCD3 KLHDC8A MIS18A DBF4B ACIN1 API5 TYMS MKI67 DPM1 LIN9 LINS1 SNRNP25 U2SURP GOLGA8A NFYB DNAJC8 CAAP1 NSMCE4A PEX3 CS TMEM177 XRCC3 DDX28 TIA1
TFCP2L1 HAUS3 MRPL12 SRSF10 DHX9 SPPL2A ZNF211 ZNF180 BZW2 PBK STOML2 ACSM1 EBNA1BP2 SNX5 GEMIN4 SPDL1 PRPF31 PSMG1 MRPS7 CCT8 QRSL1 HDHD5 PDCD2 MOCS3 PTGER4
CHCHD7 CDC7 CEP55 TRMT5 VPS26C CKS2 CSE1L MIS18BP1 TTYH1 SLC37A4 RCAN2 NUDT1 CA9 ENY2 ADI1 DNAJC9 DTYMK TOMM22 ENTR1 ZNF586 CPSF7 ANP32E NLE1 CAND1 GINS4
RMI1 CHEK1 SETMAR TMX2 ARMC1 FUBP1 SUPT16H INCENP HS6ST1 HMGB3 MAPK13 NKRF HNRNPD ATRIP METTL3 CTNNAL1 MRPL15 DFFB FASTKD4 PRMT7 RANBP1 MAGOHB ADISSP CDK7 CENPQ
DNA2 DUOX1 UAP1L1 BLM CACYBP DNAJC5 RALGDS CLN6 POLR2K BUB1 CTCF ZFP37 NOL12 FANCA FANCG SNRPD2 HMMR URB2 SEPTIN7 PUS1 NR1H2 ACTR5 NIF3L1 SNRPF TARDBP
SRSF1 NSD2 NIP7 PNN TMEM70 THEM6 SF3A3 APEX1 NUP62 PPWD1 HIRIP3 UBXN8 KIF18A CCNJ DDX19A SRRM1 LRPPRC TIMM10 ATG3 BRIX1 SARS2 COG7 SMC3 DEPDC1 LGR4
IL12A MRPL46 CKAP2 MTNAP1 SHPK MPHOSPH10 C2CD5 CITED2 CSTF1 MEIS1 USP1 ANAPC1 GIMAP6 EXOSC2 NUP37 NDUFA5 PAICS SOAT2 TGIF2 ZNF107 PMCH TCERG1 COQ7 DEK CYB5B
ORC3 PSMD1 DPH2 CDC23 RGS2 NUP133 KAT2A SUV39H2 PSIP1 PRKDC NDUFAF4 DHX29 UQCR10 CCT6A ART3 MRM2 IPO9 XPO1 TIMM17A SAP30 ERI2 RFWD3 DBF4 PYY SMPD4
RBM8A TEDC2 MDN1 NCBP1 PSME3 TIPIN COPS3 MTHFD1 POLR3K ICE1 MTUS1 FGD2 TARBP1 ANKRD49 HROB MAB21L1 TOPORS KPNA2 FABP5 STX3 POLD3 OXA1L FN3KRP TACC3 DPYD
BARD1 SERPINB13 RAD54B HACD3 RBM14-RBM4 UBA5 PSME2 RERGL NSMAF NGDN NR3C2 ZNF692 PTGER2 NUFIP1 PA2G4 CUL1 HSPD1 CPAMD8 SNRNP40 DHODH SMN2 PRKAG2 PSMA3 DTX4 TOPBP1
PLEKHF2 MRPS2 DNAAF2 GPHN GRHL2 DDX39A TRA2A DNM1 RIPPLY2-CYB5R4 TAF11 PRMT2 VBP1 SAFB ADH1C GCH1 HNRNPM POLR3F MAP3K14 DHX15 ZNF334 ATG10 AQR ELOC TLK2 RRN3
EAPP PSME3IP1 RNF138 GUSB EXOSC9 HAT1 SMIM41 INPP5E LSM6 TP53RK KIFC1 ADGRL3 ZNF124 RNF115 JAG2 TBC1D10C PHOX2B LYPLA1 NAE1 HMGB1 GLOD4 ZW10 TMEM183A DENND1C PMPCA
IREB2 PRIM2 URGCP PFAS RUVBL1 TSC22D3 CREG1 HMGN2 KDM3B ZNF79 RNF31 ACYP1 ITGB1BP1 YWHAH MED4 YEATS4 PPP1R8 MCTP2 GABPA FANCE TWNK SMYD2 ATP5PB RFC5 SOX17
GAR1 GATA4 ECHDC1 DNMT3L ACVR2B EIF4E VCPKMT KRT13 FCF1 UBP1 FASTKD2 VAV3 SMIM8 BTG3 RFXAP ELOVL6 PKP2 ADH5 COA1 QSER1 POLR1B PRPSAP2 TOMM6 AMOT SMARCC1
PTGES3 SHMT1 ZNF304 POP7 HNRNPA2B1 B4GALT5 ANAPC15 TAF1C NUP88 SMAD9 STIL NAGPA ZNF318 FOXRED2 ARHGAP15 CEBPZ CAPN15 ELAVL1 COG2 PCNT PHF10 SLC25A1 XRCC4 NDST4 ATP5PO
DNAJA1 ZSCAN12 LARS2 ZNF324B PPP4R3B TRIAP1 MRPS27 MBIP MRPS11 RRP15 CLUH HMGCS1 SRRT LANCL2 ZNF813 COPS7B ETAA1 HAUS6 H2AZ1 LARP7 HNRNPA3 SNRPD3 TIMCC OPA3 FRAT2
NHERF1 WDR76 FOXL2 CENPS-CORT COQ6 YJU2 G3BP1 VDAC3 BICD2 CDKN3 GCG NAA16 ZNF200 TSEN2 GLO1 CACTIN IMPG2 ZC3H7A EED AKT1 TMLHE MRPL19 NUDT21 LSG1 GLUL
HILPDA TMT1A TFAM MTERF4 BRCC3 IFRD2 MRPS35 HSPA14 MMP13 NOLC1 GOLGA6B MMP26 TBK1 RAB33B DNAAF5 RANBP10 TAF9 NOTCH1 FBXO22 ZDHHC13 ZNF227 TUBGCP4 ZFY SYPL1 DCTPP1
QRICH1 TFB2M SETD4 ZNF142 SMG1 TRIM52 HMGN1 CCP110 BARX2 TPR LAS1L TXLNG SNRPG ZBED8 ZNF273 CCNF MTHFSD PRKX ATP8B4 MYZAP FMR1 NAA15 ENPP2 SLC7A6 SAFB2
ATP5MC3 MCAT UTP25 MKKS ITGB3BP TMEM109 GTF2F2 SYNE2 JPT2 NIPSNAP2 WTAP HNRNPA1 WDR12 WEE1 TRMU TP53 PWP2 CENPE GPALPP1 ATP5MC1 KCNA3 MYBL1 PRDM16 TCOF1 AK8
MDH1 DLK2 DCAF17 GPR75 PNRC2 ACHE PPP1R12B CNNM3 AFG2B GALP INTS13 CCDC102B UBXN2B FANCC RAD21 ATAD2B UPF3B MORC3 DMD UGP2 ZNF74 FAIM PRELID3B HPGD ZNF33B
ZNF292 CCDC33 ZNF253 EPCAM TEX15 AGPAT5 UTP18 UFD1 ASIC2 ZNF219 MCRS1 WDR73 ZNF16 MRPL44 THOP1 YOD1 PSMB10 PLN LPAR6 EHMT2 PCCB TRAPPC11 TP53AIP1 PNLIPRP2 TEFM
EXOSC8 PPRC1 MRM3 COX11 METTL2A CHP2 TCF21 CLDN8 MRPL16 RBBP9 PRIM1 ARMC7 MRPS14 TBL1Y ZNF614 GGA2 MTAP ZNHIT3 PHB1 MYO1A ECEL1 KCNN1 CNTRL MFNG ZSCAN5A
GCNT2 ZMYM3 CTRL TEX10 LDHD ZKSCAN8 NCS1 SCIN LCP2 PPM1D RBM15B PARP16 MAP3K7 HPS5 ETFA ITGA7 TIGAR HNRNPDL MATN2 SUMO4 H2BC11 HUS1 NOL10 RIMS1 TAB1
HTR1E ZP2 HEY2 TRDMT1 RRP1B PHTF2 PIK3R3 MTRR PRODH ITFG2 FKBPL EFNA4 NAALAD2 ZFYVE21 ZKSCAN4 CAPN10 ZNF35 ZNF34 KCNK5 ZNF85 PPM1G DBR1 AIMP1 MRPL35 SPON1
ALPL COMMD10 KANSL1 CLPX NETO2 EIF2S1 RAN ALDH7A1 COPS4 LIFR CNOT3 APOBEC3A_B RPA3 PTTG1 SNRPC UBAC1 CHKA SLC28A2 ZNF322 HSF2 DDX46 MRPL3 UBAP2L ZNF132 PCMTD2
GJD3 CEP43 KDM5D ESPL1 TYRO3 COMMD4 WRAP53 RECQL4 SLC6A2 ATP11A METTL13 ZNF480 ZNF135 MED20 SIGLEC1 CHODL SMCHD1 TRMT61B PIK3R4 MPC2 THOC7 SH3D19 ZFP30 PTPN14 EEF2KMT
EMC9 NYNRIN TWF1 TRMT13 GFRA3 PGAM4 MPZL2 TAS2R4 WDR3 MYNN LGALS12 ELAVL2 LILRA1 ZWILCH SNRPB2 NDUFB6 SORBS3 FLT4 NRTN DCHS2 RYR3 NDC1 LILRB2 RNF38 TCP1
